Doxycycline (monohydrate)_HepG2/C3A
Homo sapiens, Harmonizome dataset Tahoe Therapeutics Tahoe 100M Perturbation Atlas

Doxycycline (monohydrate) perturbation in HepG2/C3A cell line (Tahoe Therapeutics)

Set type: drug perturbation
Association: gene-drug perturbation associations by differential expression of gene following drug perturbation
Measurement: gene expression by RNA-seq

Increased expression (100):
- IGF2 (insulin like growth factor 2)
- C3 (complement C3)
- ROBO1 (roundabout guidance receptor 1)
- APOB (apolipoprotein B)
- FNDC3B (fibronectin type III domain containing 3B)
- LRMDA (leucine rich melanocyte differentiation associated)
- GPAM (glycerol-3-phosphate acyltransferase, mitochondrial)
- GPC6 (glypican 6)
- MAML2 (mastermind like transcriptional coactivator 2)
- FAT1 (FAT atypical cadherin 1)
- ITGAV (integrin subunit alpha V)
- MAP4K4 (mitogen-activated protein kinase kinase kinase kinase 4)
- SESTD1 (SEC14 and spectrin domain containing 1)
- SOX5 (SRY-box transcription factor 5)
- TNFAIP3 (TNF alpha induced protein 3)
- LRRTM4 (leucine rich repeat transmembrane neuronal 4)
- DENND4A (DENN domain containing 4A)
- ARHGAP9 (Rho GTPase activating protein 9)
- A2M (alpha-2-macroglobulin)
- EML4 (EMAP like 4)
- VPS54 (VPS54 subunit of GARP complex)
- SAMD4A (sterile alpha motif domain containing 4A)
- DNAH17 (dynein axonemal heavy chain 17)
- NKD1 (NKD inhibitor of Wnt signaling pathway 1)
- ABCA1 (ATP binding cassette subfamily A member 1)
- PEG3 (paternally expressed 3)
- KDM7A (lysine demethylase 7A)
- GAPDH (glyceraldehyde-3-phosphate dehydrogenase)
- ITPR2 (inositol 1,4,5-trisphosphate receptor type 2)
- FCHSD2 (FCH and double SH3 domains 2)
- ASAP2 (ArfGAP with SH3 domain, ankyrin repeat and PH domain 2)
- MTUS1 (microtubule associated scaffold protein 1)
- ELL2 (elongation factor for RNA polymerase II 2)
- SLC23A1 (solute carrier family 23 member 1)
- CDK6 (cyclin dependent kinase 6)
- MLLT10 (MLLT10 histone lysine methyltransferase DOT1L cofactor)
- TXNRD1 (thioredoxin reductase 1)
- NIPBL (NIPBL cohesin loading factor)
- TCF12 (transcription factor 12)
- SOX9 (SRY-box transcription factor 9)
- ACSS3 (acyl-CoA synthetase short chain family member 3)
- TNFRSF19 (TNF receptor superfamily member 19)
- PTBP3 (polypyrimidine tract binding protein 3)
- VMP1 (vacuole membrane protein 1)
- MYH9 (myosin heavy chain 9)
- DST (dystonin)
- SRPK1 (SRSF protein kinase 1)
- DOCK4 (dedicator of cytokinesis 4)
- APOA2 (apolipoprotein A2)
- RELL1 (RELT like 1)
- SLC38A2 (solute carrier family 38 member 2)
- SOD2 (superoxide dismutase 2)
- ZFAND3 (zinc finger AN1-type containing 3)
- MDM2 (MDM2 proto-oncogene)
- FTH1 (ferritin heavy chain 1)
- ARID1B (AT-rich interaction domain 1B)
- TLK1 (tousled like kinase 1)
- TMEM51 (transmembrane protein 51)
- ARHGAP5 (Rho GTPase activating protein 5)
- KRT8 (keratin 8)
- FBXL17 (F-box and leucine rich repeat protein 17)
- RNF19A (ring finger protein 19A, RBR E3 ubiquitin protein ligase)
- NFIA (nuclear factor I A)
- YWHAE (tyrosine 3-monooxygenase/tryptophan 5-monooxygenase activation protein epsilon)
- MBNL1 (muscleblind like splicing regulator 1)
- SNTB1 (syntrophin beta 1)
- ENAH (ENAH actin regulator)
- NXN (nucleoredoxin)
- FHIT (fragile histidine triad diadenosine triphosphatase)
- SMURF1 (SMAD specific E3 ubiquitin protein ligase 1)
- KRT18 (keratin 18)
- SREBF2 (sterol regulatory element binding transcription factor 2)
- FOXO1 (forkhead box O1)
- LPP (LIM domain containing preferred translocation partner in lipoma)
- GCC2 (GRIP and coiled-coil domain containing 2)
- NPAS2 (neuronal PAS domain protein 2)
- MAPK14 (mitogen-activated protein kinase 14)
- PTPRG (protein tyrosine phosphatase receptor type G)
- RAPGEF5 (Rap guanine nucleotide exchange factor 5)
- SOS1 (SOS Ras/Rac guanine nucleotide exchange factor 1)
- EPB41 (erythrocyte membrane protein band 4.1)
- NUP98 (nucleoporin 98 and 96 precursor)
- SYN3 (synapsin III)
- ELF2 (E74 like ETS transcription factor 2)
- AK1 (adenylate kinase 1)
- TBL1XR1 (TBL1X/Y related 1)
- TM4SF1 (transmembrane 4 L six family member 1)
- TPM4 (tropomyosin 4)
- DDI2 (DDI proteasomal shuttling factor 2)
- FNBP1L (formin binding protein 1 like)
- PSMD1 (proteasome 26S subunit, non-ATPase 1)
- MSI2 (musashi RNA binding protein 2)
- AFF4 (ALF transcription elongation factor 4)
- DNAJB1 (DnaJ heat shock protein family (Hsp40) member B1)
- LMTK2 (lemur tail kinase 2)
- PKP4 (plakophilin 4)
- GK (glycerol kinase)
- MEMO1 (mediator of cell motility 1)
- SOX6 (SRY-box transcription factor 6)
- FGG (fibrinogen gamma chain)

Decreased expression (100):
MT2A, RPS12, RPS6, PLOD2, ENO1, RPL37A, RPS8, CCL20, RPS19, RPS27A, AKAP12, TPT1, RPS3, RPL26, HSP90AB1, RACK1, SDC4, RPL34, DSPP, RPL11, RPLP1, HSPD1, ATP1B1, DDIT4, MARCKS,
GBE1, EIF3A, RPL35A, AFDN, FAM107B, RPL23, RPL12, NAP1L1, RPLP2, RPL18, LOC112694756, FBF1, RPL17-C18orf32, LDHA, PDGFB, GPC3, AGAP1, PABPC1, P4HA1, PLCB1, SPTBN1, ASPH, FLNB, GOLGA4, RPLP0,
RPL19, PSMA7, EPAS1, RPL5, ACSL4, HNRNPA2B1, DHRS2, PDLIM5, SQSTM1, UBC, KMT2E, S100A9, WSB1, RPL9, DLC1, RLF, RERE, B2M, SLC25A6, NPM1, ATP5F1E, ATP1A4, RPS14, SLC38A1, NACA,
CPE, RPS24, APOC1, BRD4, BHLHE40, RPS16, RPS25, RPS21, SERPINE1, RPN2, TUT4, DOCK5, RPS27, NPR2, GDF15, GNAS, RPL38, EEF1G, RPL30, CRIM1, PRAG1, SPSB1, RPS2, APOA1, RPL10A
